GSE117045_3_v_2_amphetamine_mouse
Mus musculus (genes given as human orthologs), Harmonizome dataset RummaGEO Drug Perturbation Signatures

ac line collaborative cross gender male phenotype control amphetamine striatum age ~6 months vs line collaborative cross gender male phenotype overactive saline striatum age ~6 months (RummaGEO, )

Study: GSE117045
Link: https://rummageo.com/term-search?q=GSE117045
Set type: drug perturbation
Association: gene-drug perturbation associations by differential expression of gene following drug perturbation
Measurement: gene expression by RNA-seq

Increased expression (7):
- ITPR2 (inositol 1,4,5-trisphosphate receptor type 2)
- GABRG1 (gamma-aminobutyric acid type A receptor subunit gamma1)
- MOGAT2 (monoacylglycerol O-acyltransferase 2)
- COX5B (cytochrome c oxidase subunit 5B)
- NGFR (nerve growth factor receptor)
- DDX39A (DExD-box helicase 39A)
- TACR3 (tachykinin receptor 3)

Decreased expression (21):
ARHGAP25 ASAP1 BMP3 CDC42BPB FAM234B HS3ST2 IL34 LIN7B NFIX NTNG2 PPFIA3 PPP2R5C PRKCE RAPGEFL1 RERGL RGS12 RSPO2 S100B SYCE2 SYT1 ZBTB18
